Set: VRK1
Organism: Homo sapiens
Source: Harmonizome dataset LINCS L1000 CMAP CRISPR Knockout Consensus Signatures
Set type: gene perturbation
Association: gene-gene associations by differential expression of gene A following perturbation of gene B
Measurement: gene expression by L1000 assay
vaccinia related kinase 1. This gene encodes a member of the vaccinia-related kinase (VRK) family of serine/threonine protein kinases. This gene is widely expressed in human tissues and has increased expression in actively dividing cells, such as those in testis, thymus, fetal liver, and carcinomas. Its protein localizes to the nucleus and has been shown to promote the stability and nuclear accumulation of a transcriptionally active p53 molecule and, in vitro, to phosphorylate Thr18 of p53 and reduce p53 ubiquitination. This gene, therefore, may regulate cell proliferation. This protein also phosphorylates histone, casein, and the transcription factors ATF2 (activating transcription factor 2) and c-JUN. [provided by RefSeq, Jul 2008] (NCBI Entrez Gene Database, 7443)
Link: https://ncbi.nlm.nih.gov/gene/7443

Increased expression (249):
S100P, KRT14, XIC, PITX3, DNMT3A, HSPA1A, CD200, SCGB1D2, FABP5, JMJD6, TFPI2, PPARG, AUTS2, SLPI, S100A2, KRT5, GNAS, SCGB2A2, CEACAM1, KRT7, SCGB2A1, MME, LAMB1, MAL, TWIST1,
SLC27A3, MGLL, BTG3, SGCE, PLAAT3, DNAJA1, SPINT2, POLR2D, NT5E, IFI27, TACSTD2, LPAR1, CXCL8, ZNF423, SPRY2, HTRA1, FABP4, H2BC5, SFRP1, CST1, BCAT1, SYNE3, H2AC6, SRPX2, RFTN1,
RELB, GPX1, KRT17, MMD, MFAP5, GPX7, TRIM29, MARCKS, GNG11, PFKFB3, HACD2, AREG, ADD3, GULP1, MAST4, KLHL24, TPM4, ITPKB, PCDH9, KLF6, SLC39A4, G0S2, PAM, DDX21, EMP1,
PXDN, NRCAM, KRT15, THBS4, HSPH1, SFRP4, CPM, THSD7A, EGFL6, SRPX, VAV3, LRRFIP1, CALB1, ENY2, NEBL, SORBS1, FOLR1, PEG10, LAMP5, UCHL1, CXCL14, RHOF, DKK1, IRF1, PLIN2,
COG7, CSRP2, VCL, RGS1, ATP6V1C1, DPYSL2, MPC2, FOXO1, FAM107A, IFIT3, CACYBP, PUF60, ZDHHC6, AMIGO2, PRKAR2B, IL6ST, MFAP2, ZNF165, DCHS1, KIF2A, MECOM, FN1, TOX, PCOLCE2, ZSCAN18,
H2BC12, SNAP25, ADIRF, ASAP1, PSMF1, TGFBR3, NPIPA1, FBN2, MEIS2, AOC1, GCH1, ZNF281, ANXA1, RRAGC, CTPS1, CTSZ, TAP1, ATP6V1H, PTK2B, HSPA6, IFRD2, YPEL5, RIPK2, BAZ1A, CARMIL1,
HSP90AA1, CLIC5, TIMP3, RCAN1, CA12, ANXA3, SLC35F2, CYB5R2, ACTN1, BAX, RBMS1, CD83, BAMBI, SERPINH1, PLAUR, BRD4, PKD1P1, LCP1, SCG5, TGFBR2, NID2, MSX1, BEX4, PDIA6, TSPO,
PAX5, ERAP1, EBNA1BP2, PDCD10, SNAI2, NPC1, ZNF91, PTGES, CYFIP2, HSPA5, CTBP2, TCF4, LOXL2, C21orf91, ANK2, RNF38, ID4, SERPINB5, EFNB2, UCHL3, PTGER4, CYB5A, ERG, MAFF, CHST15,
GAS1, VPREB3, SLC2A3, CA2, MKNK2, RPS27L, RGS16, PLSCR1, FGF1, OAT, HSPD1, LHFPL2, SERPINI1, GADD45A, PRSS23, CST4, PFKP, MACIR, MUC16, HAS2, RPL39L, TMEM243, ISLR, IFI44L, INSM1,
PLIN1, DMAC2L, LPP, BACH2, GLDC, CD9, COL6A1, KHDRBS3, KLF2, MX1, PLSCR3, SPR, FAM171A1, EYA2, KRT19, VCAM1, NFYA, CKS2, GBE1, COL9A3, ARL6IP5, CRISP3, PTPRO, CEACAM8

Decreased expression (249):
GAPDH RPS4Y1 JCHAIN KDM5D AGR2 GSTT1 CYP1B1 CADM1 TM9SF3 AKR7A2 SELENOP TXNIP EIF1AY SLC37A4 SFTPB CPS1 NES NTS RTN2 AKR1B10 CASP10 SMARCD3 SFTPA2 ALDH1A1 CPVL
C4BPA RNF128 DMBT1 CYP3A5 DUOX2 LGALS1 AKR7A3 LYZ TRIB3 OLFM1 PLA2G7 REG3A CYP3A4 CD163 VNN1 SYNGR3 APOB ARL5A WNT5A LUM EEF1A2 GSTA1 SLC25A4 NFATC3 STAB1
TMSB15A CSF1R PGC FOXF1 PCGF2 PDZK1IP1 SCGB1A1 C1QA FUCA1 DES VPS72 USP9Y DEGS1 TIMM9 TGFBI SLC25A11 CDK19 PLA2G2A TFF3 FOXF2 FRY TAGLN PID1 ADAMDEC1 GNPTAB
SSX1 TFF1 ELP1 DEFA6 NELL2 TGFB1 SPON1 NT5DC2 ARL4A FCER1A PRDX2 NMU CES1 CRLF1 TM4SF4 SLC16A6 RNASE6 CREB3L2 PCK2 CDC45 DDX3Y CTSH PIPOX H1-0 OBSL1
LGALS4 CYP2C9 MMP1 RNPS1 HMBS ATP8A1 TOX3 CLCA1 TSPAN8 ALDOB MTMR11 PIEZO1 ST6GALNAC2 BIRC5 SLC7A8 ATP10B CYB561 HPR SLC23A2 SHMT2 GSE1 TIMP1 PHTF2 ACTA1 CHEK2
UGT2A3 AMD1 CCR2 SLC5A1 ENO3 TMEM176B CHI3L1 C4BPB CDT1 ADAM9 CSGALNACT1 FGFR3 REG1A C1QB MAP3K5 TMEM38B CXCL12 P4HB FMO3 FAM174B BACH1 GPNMB CD1D DEFA5 POR
NHERF1 ATP2A2 USP7 NKX3-1 MYH2 VRK1 MSMB ADGRE1 BEX3 DGS2 PTPRZ1 SFTPC CYP2C8 DSE THAP7 RRM1 CBR4 KRT18 SI UGT2B15 PLCB3 LST1 RAD23B EIF2AK2 AKAP7
CLU NDUFB1 C9 AKT1 GSTA4 SLC6A8 TM7SF2 SIDT2 TNNT1 H2AC25 RRM2 ENTPD1 IGFBP2 MYCL ORC1 HAT1 GYPC PTPN22 KLRB1 CYP2C18 REG1B COPS7A LGMN TBX3 HAL
CYP2A6 GATA6 COPS4 MTTP MYOZ1 CHN2 BCKDK IDH2 MRPL12 ARMCX2 RNASET2 SKP2 NDRG3 WIF1 RXYLT1 C6 TTTY15 PLD3 DPYSL3 CFHR4 C1S TMPRSS2 COL1A2 CASP8 REEP1
FABP6 MYL2 UQCRC2 ADARB1 IL7 TDO2 SLC30A10 MYBL2 PRC1 PDLIM5 PLN PRKY MRPL40 UBE4B LIG1 RNPEP TUBA4A IFI30 TADA2A RARRES1 NUP37 GPRC5B BLVRB NUDT4
